Gene set: Gemcitabine_NCI-H2030
Species: Homo sapiens
Database: Harmonizome dataset Tahoe Therapeutics Tahoe 100M Perturbation Atlas
Description: Gemcitabine perturbation in NCI-H2030 cell line (Tahoe Therapeutics)
Set type: drug perturbation
Association: gene-drug perturbation associations by differential expression of gene following drug perturbation
Measurement: gene expression by RNA-seq

Increased expression (100):
ROBO2, CYP1B1, FTH1, LPP, ARIH1, EIF1, TXNRD1, ZFAND3, TBC1D8, UBASH3B, GLS2, TIPARP, SOD2, MYOF, WAC, STC2, SPIRE1, NFAT5, RPS12, CYTH1, HLA-A, RICTOR, ZSWIM6, NRG1, GOLGA4,
EEF1A1, APLP2, PDLIM5, NR3C1, NCEH1, CXCL8, CCNL1, KYNU, IGFBP3, PPP1R15A, GDA, EDIL3, B2M, HIVEP2, RPS6, RPS27, P4HB, NQO1, PDIA3, CD109, KTN1, CYP24A1, NCKAP1, RPS25, ARID4B,
EGFR, LDHA, USP37, AKAP12, EPGN, PRRC2C, NUP58, SIK3, COPA, CALR, ELOVL5, RPS17, BIRC6, RASSF8, CTNNA1, HNRNPC, HLA-B, VRK2, FNDC3B, KIF1B, ANKRD11, FAM107B, EXT1, ALCAM, CNOT1,
MED13, KIF5B, ITCH, SERPINE2, CRIM1, ABTB2, AKAP9, ASH1L, EIF4G2, CUL3, DHRS7, AGO2, RABGEF1, KMT2C, RAB18, ATXN1, CSGALNACT2, GBE1, BNIP3L, SFTPA2, ABL2, PTGES2, MCL1, PPP3CA, ARHGAP26

Decreased expression (100):
TMSB10, PM20D1, GRAMD1B, PDE4D, TM4SF1, PTMA, ERO1A, THSD4, HSP90AA1, TFPI2, RPS27A, DYNC1H1, VIM, CAVIN1, BICC1, ASPH, FGB, ACTG1, GAPDH, AHNAK, RPL23, TOP2A, UBC, MAML3, SLC2A3,
CMIP, BASP1, NPM1, GPRC5A, TAF1D, RPL19, RPS21, KCNQ5, FLNB, GNAS, DOCK5, RERE, RAD51B, PDE8A, LMNA, THBS1, MT2A, PRKDC, NEBL, ARHGEF28, KLF6, ZMYND8, SEMA3A, ARL6IP1, DOCK4,
PYGL, NUCKS1, IMMP2L, CALM2, RAD21, SF3B2, SHANK2, IGF2, HSP90B1, DST, WWOX, MYL12B, ACTN1, HMGB1, ADGRG6, TFPI, ANXA2, ANLN, RAI1, ZFHX3, RTN4, CFDP1, RPL36, BABAM2, CAP1,
CCT5, BMP5, TPM1, NHS, PRR16, MKI67, TPD52, MT1X, RPL36AL, CSGALNACT1, MYL12A, FLNA, CDH4, DGKD, KCNMA1, EIF4A1, DPYSL2, NNMT, ANKRD28, ASAP1, HNRNPU, CENPF, SRGN, BLTP2, RPL38
